CPC005 A549 24H-e6 berbamine-10.0
Homo sapiens, Enrichr library LINCS L1000 Chem Pert

Set type: genes differentially expressed after treatment with a drug or compound
Resource: https://clue.io/

Up-regulated or higher (82):
AAK1, ABL1, ACAA2, ADAR, ADCY9, ALG12, APMAP, ARHGAP12, ARHGAP28, AURKA, BATF, C5, C6orf47, CA12, CACYBP, CAPRIN1, CBFA2T2, CBLL1, CDC14A, CDC14B, CDC20, CDH3, CDK2, CDK4, CFAP45,
CHMP2B, CHRDL1, CHRND, CIZ1, CLCN7, CLPX, CLTA, CLU, COPS8, CR2, CRTAP, CUL9, CYP2E1, DKK3, DLGAP1, DLGAP4, DNAJC9, DSG2, DTL, DTNA, DTX2, ENPP1, ENSA, EP400, ETV2,
GHR, GMFB, GMNN, GNB5, HACL2, HAVCR1, HHLA1, HLA-DRA, HMGA2, IDUA, IFT122, IGFBP1, IL1A, INPP5B, IPPK, ITGA4, KBTBD11, KLHL27, MAP2K2, MAPRE3, MSH6, MTMR7, NAV2, NAXD, NCR3,
NOTCH1, NPM1, NTRK2, PMAIP1, PSG1, STK10, XK

Down-regulated or lower (22):
- PPIL2 (peptidylprolyl isomerase like 2)
- EIF4E2 (eukaryotic translation initiation factor 4E family member 2)
- CALU (calumenin)
- SOX11 (SRY-box transcription factor 11)
- TLE1 (TLE family member 1, transcriptional corepressor)
- IGHM (immunoglobulin heavy constant mu)
- ATP2A3 (ATPase sarcoplasmic/endoplasmic reticulum Ca2+ transporting 3)
- ASIC2 (acid sensing ion channel subunit 2)
- CASP10 (caspase 10)
- ADCY2 (adenylate cyclase 2)
- CREB3L1 (cAMP responsive element binding protein 3 like 1)
- ARHGAP35 (Rho GTPase activating protein 35)
- DNAJC15 (DnaJ heat shock protein family (Hsp40) member C15)
- DRD1 (dopamine receptor D1)
- PTPN21 (protein tyrosine phosphatase non-receptor type 21)
- NOLC1 (nucleolar and coiled-body phosphoprotein 1)
- FGA (fibrinogen alpha chain)
- HLA-DRA (major histocompatibility complex, class II, DR alpha)
- CLSTN1 (calsyntenin 1)
- REX1BD (required for excision 1-B domain containing)
- CALM1 (calmodulin 1)
- LSR (lipolysis stimulated lipoprotein receptor)
